Gene set: CPC004 HT29 6H-emetine-10.0
Species: Homo sapiens
Database: Enrichr library LINCS L1000 Chem Pert
Set type: genes differentially expressed after treatment with a drug or compound
Resource: https://clue.io/

Up-regulated or higher (166):
ABCC6, ABCG4, ABO, ACTL8, ACTR6, ADORA1, AK2, ALDH18A1, ANKRD10, ANXA4, APC, APIP, APOB, APOL2, AQP1, ARG2, ARID5B, ART1, ASIC2, ASXL1, ATAD3A, ATP13A3, ATP6V1D, ATPAF2, ATXN7L1,
AURKA, B3GALNT1, B4GALT1, B9D2, BABAM2, BAP1, BECN1, BMP15, BNC2, BTD, C11orf71, C1orf116, C1orf54, CA4, CAT, CAV1, CCDC59, CCL18, CCL25, CCND2, CD44, CEACAM21, CENPF, CEP104, CEP83,
CERS4, CES2, CGGBP1, CGREF1, CHD8, CLDN7, CLN5, COL2A1, COMMD10, CREB1, CSNK2A1, CSTF2T, CXCL13, CYLD, CYP3A7, CYP4A11, DCTD, DDX17, DDX28, DENR, DKK3, DNAAF2, DR1, DSTN, DYRK1B,
DYRK2, EGFR, EHD2, EI24, ELAC2, ELF5, EMC7, EPHA3, ERAP1, F7, FAM149B1, FAM174C, FDFT1, FGA, FGF6, FOXE3, FRY, GABRA4, GALNS, GGCX, GGTLC2, GIN1, GINS2, GLRA3, GLRX3,
GNG3, GNPDA1, GNRHR, GPR107, GREB1, GTF3C2, GZMA, H2BC4, HADH, HCCS, HCFC2, HDAC6, HFE, HNF4G, HOMER2, HOXD1, HSF1, HTATSF1, IL13RA1, IL1R1, KCNK1, KIF5C, KLHL21, KMO, LINC00597,
LIPA, LOC57399, MAOB, MISP, MOK, NNT, NOS3, NR1H2, NUS1P3, ODR4, OGFOD3, OGFRL1, OPCML, OXSR1, P4HA2, PRCP, PRR7, PTPN1, PWP1, RAB3GAP2, RAD50, REG1CP, RHOV, SLC35A1, SQOR,
SSBP2, SYK, SYNE2, SZRD1, TAF1A, TCERG1, TCF3, TMCO1, TP53BP1, TRIM13, UBQLN2, UTP14A, VAPB, XPO7, ZNF821, ZNF91

Down-regulated or lower (105):
- ACAA1 (acetyl-CoA acyltransferase 1)
- ADD3 (adducin 3)
- AJAP1 (adherens junctions associated protein 1)
- AKR1C3 (aldo-keto reductase family 1 member C3)
- ANGEL2 (angel homolog 2)
- ANO10 (anoctamin 10)
- APOA1 (apolipoprotein A1)
- ARMC6 (armadillo repeat containing 6)
- ATP6V0A1 (ATPase H+ transporting V0 subunit a1)
- BCKDHB (branched chain keto acid dehydrogenase E1 subunit beta)
- BIRC3 (baculoviral IAP repeat containing 3)
- BRD3OS (BRD3 opposite strand)
- CACFD1 (calcium channel flower domain containing 1)
- CADM4 (cell adhesion molecule 4)
- CALR (calreticulin)
- CAPN9 (calpain 9)
- CASK (calcium/calmodulin dependent serine protein kinase)
- CENPC (centromere protein C)
- CIZ1 (CDKN1A interacting zinc finger protein 1)
- CLASP2 (cytoplasmic linker associated protein 2)
- CLEC10A (C-type lectin domain containing 10A)
- CLTA (clathrin light chain A)
- COX5A (cytochrome c oxidase subunit 5A)
- COX7C (cytochrome c oxidase subunit 7C)
- CPA2 (carboxypeptidase A2)
- CRISP3 (cysteine rich secretory protein 3)
- CROCC (ciliary rootlet coiled-coil, rootletin)
- CRYBB1 (crystallin beta B1)
- CTSD (cathepsin D)
- CTSE (cathepsin E)
- DBR1 (debranching RNA lariats 1)
- DDX47 (DEAD-box helicase 47)
- DNAJB1 (DnaJ heat shock protein family (Hsp40) member B1)
- DOCK6 (dedicator of cytokinesis 6)
- DVL1 (dishevelled segment polarity protein 1)
- ELP4 (elongator acetyltransferase complex subunit 4)
- ELP5 (elongator acetyltransferase complex subunit 5)
- EML3 (EMAP like 3)
- EPS8L2 (EPS8 signaling adaptor L2)
- ERAL1 (Era like 12S mitochondrial rRNA chaperone 1)
- EXT2 (exostosin glycosyltransferase 2)
- EZR (ezrin)
- FAM182B (family with sequence similarity 182 member B)
- FOXM1 (forkhead box M1)
- FRS2 (fibroblast growth factor receptor substrate 2)
- GDI2 (GDP dissociation inhibitor 2)
- GPAA1 (glycosylphosphatidylinositol anchor attachment 1)
- GRID2 (glutamate ionotropic receptor delta type subunit 2)
- GTF3A (general transcription factor IIIA)
- HEPH (hephaestin)
- HFE (homeostatic iron regulator)
- HMBS (hydroxymethylbilane synthase)
- HOXD10 (homeobox D10)
- HSP90B1 (heat shock protein 90 beta family member 1)
- HSPH1 (heat shock protein family H (Hsp110) member 1)
- HTR5A (5-hydroxytryptamine receptor 5A)
- HUS1 (HUS1 checkpoint clamp component)
- ICAM3 (intercellular adhesion molecule 3)
- IDH3A (isocitrate dehydrogenase (NAD(+)) 3 catalytic subunit alpha)
- IDUA (alpha-L-iduronidase)
- IFFO1 (intermediate filament family orphan 1)
- IFNA14 (interferon alpha 14)
- INF2 (inverted formin 2)
- ING1 (inhibitor of growth family member 1)
- ITGB3 (integrin subunit beta 3)
- KDELR2 (KDEL endoplasmic reticulum protein retention receptor 2)
- KIF15 (kinesin family member 15)
- LHFPL6 (LHFPL tetraspan subfamily member 6)
- LINC00574 (long independently transcribed non-coding RNA 574)
- MACF1 (microtubule actin crosslinking factor 1)
- MAP4K5 (mitogen-activated protein kinase kinase kinase kinase 5)
- MAPRE3 (microtubule associated protein RP/EB family member 3)
- MIIP (migration and invasion inhibitory protein)
- NALF2 (NALCN channel auxiliary factor 2)
- NEU2 (neuraminidase 2)
- NGRN (neugrin, neurite outgrowth associated)
- NOTCH1 (notch receptor 1)
- NPEPL1 (aminopeptidase like 1)
- NUDT18 (nudix hydrolase 18)
- OGT (O-linked N-acetylglucosamine (GlcNAc) transferase)
- P2RY2 (purinergic receptor P2Y2)
- PDE4DIP (phosphodiesterase 4D interacting protein)
- PDLIM1 (PDZ and LIM domain 1)
- PGGT1B (protein geranylgeranyltransferase type I subunit beta)
- PIGF (phosphatidylinositol glycan anchor biosynthesis class F)
- PPFIBP1 (PPFIB scaffold protein 1)
- PPP1R14B (protein phosphatase 1 regulatory inhibitor subunit 14B)
- PREP (prolyl endopeptidase)
- PRLR (prolactin receptor)
- PTK2 (protein tyrosine kinase 2)
- REEP4 (receptor accessory protein 4)
- RPA1 (replication protein A1)
- RREB1 (ras responsive element binding protein 1)
- SMNDC1 (survival motor neuron domain containing 1)
- SPRED2 (sprouty related EVH1 domain containing 2)
- STAT5B (signal transducer and activator of transcription 5B)
- SYNRG (synergin gamma)
- TBX10 (T-box transcription factor 10)
- TGM1 (transglutaminase 1)
- TNFAIP8 (TNF alpha induced protein 8)
- TP53AIP1 (tumor protein p53 regulated apoptosis inducing protein 1)
- USP14 (ubiquitin specific peptidase 14)
- VCAN (versican)
- ZFAND5 (zinc finger AN1-type containing 5)
- ZNF492 (zinc finger protein 492)
